CPC008 HCC515 6H-BRD-K96072942-10.0
Homo sapiens, Enrichr library LINCS L1000 Chem Pert

Set type: genes differentially expressed after treatment with a drug or compound
Resource: https://clue.io/

Up-regulated or higher (31):
- APBB2 (amyloid beta precursor protein binding family B member 2)
- ATP5MJ (ATP synthase membrane subunit j)
- BIRC5 (baculoviral IAP repeat containing 5)
- CD80 (CD80 molecule)
- CPOX (coproporphyrinogen oxidase)
- CRTAP (cartilage associated protein)
- CYP1A2 (cytochrome P450 family 1 subfamily A member 2)
- FGFR4 (fibroblast growth factor receptor 4)
- IFT74 (intraflagellar transport 74)
- IGHM (immunoglobulin heavy constant mu)
- IL27RA (interleukin 27 receptor subunit alpha)
- ITIH3 (inter-alpha-trypsin inhibitor heavy chain 3)
- KAT7 (lysine acetyltransferase 7)
- KAZALD1 (Kazal type serine peptidase inhibitor domain 1)
- KIF5B (kinesin family member 5B)
- MARS1 (methionyl-tRNA synthetase 1)
- MLEC (malectin)
- MTHFD2 (methylenetetrahydrofolate dehydrogenase (NADP+ dependent) 2, methenyltetrahydrofolate cyclohydrolase)
- NEU2 (neuraminidase 2)
- NPDC1 (neural proliferation, differentiation and control 1)
- NPR2 (natriuretic peptide receptor 2)
- NR0B2 (nuclear receptor subfamily 0 group B member 2)
- PARD3 (par-3 family cell polarity regulator)
- PHKA1 (phosphorylase kinase regulatory subunit alpha 1)
- PTPN21 (protein tyrosine phosphatase non-receptor type 21)
- SRCAP (Snf2 related CREBBP activator protein)
- USP15 (ubiquitin specific peptidase 15)
- WASHC3 (WASH complex subunit 3)
- XRCC4 (X-ray repair cross complementing 4)
- ZZEF1 (zinc finger ZZ-type and EF-hand domain containing 1)
- ZZZ3 (zinc finger ZZ-type containing 3)

Down-regulated or lower (29):
- ABHD2 (abhydrolase domain containing 2, acylglycerol lipase)
- AKR1C1 (aldo-keto reductase family 1 member C1)
- AMDHD2 (amidohydrolase domain containing 2)
- AMPD2 (adenosine monophosphate deaminase 2)
- ARL4C (ARF like GTPase 4C)
- ATP6V0C (ATPase H+ transporting V0 subunit c)
- B3GALT1 (beta-1,3-galactosyltransferase 1)
- BDH2 (3-hydroxybutyrate dehydrogenase 2)
- BLNK (B cell linker)
- BLOC1S1 (biogenesis of lysosomal organelles complex 1 subunit 1)
- BMAL1 (basic helix-loop-helix ARNT like 1)
- BNC2 (basonuclin zinc finger protein 2)
- C6orf62 (chromosome 6 open reading frame 62)
- CASKIN2 (CASK interacting protein 2)
- CD53 (CD53 molecule)
- CD55 (CD55 molecule (Cromer blood group))
- CIB2 (calcium and integrin binding family member 2)
- CPS1-IT1 (CPS1 intronic transcript 1)
- CPSF7 (cleavage and polyadenylation specific factor 7)
- CRB1 (crumbs cell polarity complex component 1)
- DHRS2 (dehydrogenase/reductase 2)
- DPT (dermatopontin)
- EDAR (ectodysplasin A receptor)
- FERMT2 (FERM domain containing kindlin 2)
- GATA4 (GATA binding protein 4)
- GNL3L (G protein nucleolar 3 like)
- HESX1 (HESX homeobox 1)
- HOOK2 (hook microtubule tethering protein 2)
- ZWILCH (zwilch kinetochore protein)
